Organism: Mus musculus
Source: Enrichr library RNAseq Automatic GEO Signatures Mouse
Set type: genes differentially expressed between conditions of a GEO RNA-seq study

Up-regulated or higher (250):
Rdh16, Ang, Hsd17b7, Serpinf2, Ces3a, Ces1c, Mup-ps18, Mlycd, Ttc39c, Lcat, Hsd3b9, Cyp27a1, Gm4952, Gcgr, Mup13, Apoa1, Rdh7, Tec, Igf1, Ahsg, Acsl1, Lifr, Sugct, Serpina1b, Ocln,
Mup2, Ugt2b1, Ahcy, Igfbp4, Slco1a1, Rgn, Gys2, Col18a1, Rab5b, Gm8893, Cyp4a10, C8b, Bco2, Habp2, Slc17a2, Abcc6, Cyp2d9, Pah, F7, Ggact, Ghr, Afm, Atf5, Abca8a, Sult2a8,
Upb1, Adgrf1, Nars2, Ugt2a3, Klhl2, Cmah, Rbp4, Mup16, Phlda1, Etfdh, Susd4, Prodh2, Glul, Cyp2e1, Dpys, Il1rap, Rcl1, Phyh, Urah, Foxo4, Ahcyl, Sucnr1, G6pc1, Ak3, Slc25a47,
Ccdc157, Scrn2, Kynu, Slc30a10, Vtn, Cyp4f15, F11, Dpyd, Serpina3k, Mup12, Aadat, Inhca, Pon1, Slc38a4, Gulo, Cyp4a12b, Suox, Nox4, Tmt1b, Mup5, C8a, Slc22a30, Prodh, Agmat, Btd,
Ces3b, Scap, Proz, Mims2, Hdac11, Brap, Spp2, Grb7, Sec14l2, Serpina1d, Abcd3, Rabac1, Ftcd, Slc27a2, Dcbld2, Itih1, Pank1, Abhd17c, Klkb1, Ndrg2, Pcdh1, Gabarapl1, Apoc4, Tm7sf2, Cisd1,
Fgb, Hsd17b8, Cdo1, Masp1, Gpld1, Ca8, Slc25a25, Mup21, Ceacam1, Pm20d1, Fggy, Nudt7, Ccs, Dmgdh, Cyp4a31, Nat8f1, Aldh8a1, Akr1c6, Mup9, Cmtm8, Tst, Elovl2, Pdia5, Stard5, Nlrp6,
Slc25a13, Mup10, Zfpm1, Ugt3a1, Igfals, Ppdpf, Ido2, Cyp2c50, Apoa2, Slco1b2, Cyp2j5, Slc27a5, Hrg, Mup7, Irf6, Fetub, Prxl2c, H2ac18, Pemt, Wdtc1, Slc60a2a, Coq10a, Ugt3a2, Rnase4, Tprkb,
Cbs, Cyp4a32, Mmut, Chchd10, Ces1f, Ccdc162, Fads1, Ttc36, Mup3, Serpina1a, Glyat, Kng1, Mcc, Acsm1, Rnf103, Sirt3, Clmn, Pccb, Aldh4a1, Aldh9a1, Fga, Agxt, Cyp2c23, Magix, Slc19a2,
Rmdn2, Hsd3b5, Cyp4f14, Plg, Pithd1, Aspdh, Slc46a1, Entpd8, Slc25a42, Cpn2, Gstz1, Slc6a12, Avpr1a, Sult1a1, Eva1a, Haao, Lipc, Ngef, Slc10a1, Hgd, Gapdhrt, Hsd17b2, Alas2, Mug1, Mettl26,
Serpinf1, Gphn, Pzp2, H2ac19, Adra1b, Mbl1, Gnmt, Hykk, Crp, Fgg, Echdc2, Slc16a2, Tfr2, Fdx1, Cyp4f13, Lhpp, Coq8a, Cyp2c54, Scnn1a, Hpd, Pigr, Errfi1, Apoe, Igfbp2, Egfr

Down-regulated or lower (250):
AB124611, Abcb1a, Abcc5, Abi3, Abr, Acod1, Actg1, Adgre1, Aen, AI607873, Aldh3b1, Ano6, Apbb1ip, Apobec3, Apol11b, Arhgap25, Arhgdib, Arl6ip5, Arpc1b, Arrdc3, Atad2, Atp1b3, Axl, Bcl2a1b, Bin1,
C1qa, C1qb, C1qc, C5ar1, Capg, Cbr1, Cbr3, Ccl24, Ccl6, Ccnb2, Ccr2, Cd38, Cd44, Cd48, Cd52, Cd53, Cd68, Cd74, Cdc42se1, Cdk1, Cers6, Cfp, Chaf1b, Clec4a2, Clec4a3,
Clec7a, Clic1, Clspn, Cnn2, Col3a1, Col4a1, Coro1a, Cotl1, Csf2rb, Csrp1, Ctps1, Ctss, Cx3cr1, Cxcl10, Cxcl9, Cyba, Cybb, Cyria, Cyth4, Ddit4l, Dnmt1, Dock10, Dram1, Elf4, Entpd1,
Ermp1, Evl, Fcer1g, Fcgr3, Fcgr4, Fen1, Fes, Fgl2, Filip1l, Flna, Fmnl1, Fpr2, Fxyd5, G6pdx, Galnt6, Gbe1, Gbp10, Gbp2, Gbp2b, Gbp3, Gbp6, Glipr1, Gltp, Gng2, Golm1,
Gpr35, Gpx2, Gsta1, Gsta2, Gstm1, Gstm3, Gvin1, Gvin4, Gzmk, H2-Aa, H2-Ab1, H2-DMa, H2-DMb1, H2-Eb1, Hapln1, Hck, Hcls1, Hmgb2, Hmox1, Icam1, Ifi204, Ifi27l2a, Ifi27l2b, Ifi30, Ifit3,
Ifngr1, Igsf6, Igtp, Il18bp, Iqgap1, Irf1, Irf7, Irf8, Itgal, Itgb2, Klf6, Laptm5, Lcn2, Lcp2, Lgals3, Lgals3bp, Lgmn, Lig1, Lipn, Lpl, Lpxn, Ly6a, Ly6c2, Ly6d, Ly6e,
Mapre2, Mast2, Mcm2, Mcm3, Mcm4, Mcm5, Mcm6, Mfge8, Mki67, Mob3a, Mpeg1, Ms4a4b, Ms4a6b, Ms4a6c, Ms4a6d, Msn, Myh9, Myo1f, Myo1g, Myof, Nampt, Ncf2, Nckap1l, Nid1, Nqo1,
Ear2, Oas1a, Oas1g, Oasl2, Osbpl3, Pfkp, Pgd, Phlda3, Pik3r5, Pkm, Pla2g7, Plac8, Pld4, Plek, Ppl, Ppp1r18, Prkcd, Psmb8, Ptpn22, Ptprc, Rac2, Rbl1, Rgs2, Rassf4, Rrm1,
Samhd1, Sat1, Cd36, Sdc3, Sell, Sla, Serpina3g, Sh2d2a, Sh3pxd2b, Sirpb1c, Slamf7, Slamf8, Slc11a1, Slc15a3, Slc37a2, Slc48a1, Slc7a11, Slfn2, Slfn9, Snx10, Soat1, Spi1, Sqstm1, Srgn, Srxn1,
Stat1, Stk10, Tcirg1, Tgfbi, Tgm2, Tgtp1, Tgtp2, Tlr1, Tmem43, Tmsb4x, Tnfaip3, Top2a, Tpm4, Trbc2, Treml4, Treml6, Trpm2, Tyrobp, Ucp2, Vasp, Vav1, Vcam1, Vim, Was, Zbp1

Gene set: Nrf2 Downstream Akt Hepatomegaly GSE134188 1
Study: GSE134188
